Up-regulated Genes In HD NPCs Vs Control NPCs GSE95343
Homo sapiens, Enrichr library HDSigDB Human 2021

Study: GSE95343
Set type: gene signatures collected for Huntington's disease research
Resource: https://www.hdinhd.org/

Genes (1557):
SCN1B, CAST, RPL22L1, RNF103-CHMP3, CCT5, NQO1, FAM117A, WIPF1, NT5E, FOXD4L1, ANKRD1, SCAMP2, IARS2, SMARCAL1, PNLDC1, H4C9, EML4, CIMIP2B, EPHA3, TTYH2, EGR2, H4C3, STK38, KAZALD1, S100A5,
SSR3, ARMCX3, AQP1, RREB1, CXCL12, CCDC134, SOSTDC1, CD59, TJAP1, OLFML1, SCARF2, NUCLEOLIN, HSD3B7, WDR77, RYR1, PITX2, FLNC, ASB15, PDE4D, AGXT, GRN, ZNF628, PANK2, UBE2E3, COL6A6,
TMEM64, CLEC3B, GPX8, TMPRSS15, PGA3, THEMIS2, ATP5MC3, SLC29A1, SNX18, MRPL19, UBE2Q2, ECM2, TRGV8, ZSCAN5C, RPS29, CT45A10, TTN, BAK1, EHD2, FBXL12, FGFR4, TRIL, WDR46, FBN2, HAT1,
ST6GALNAC4, RPF2, PIGK, CCL26, APOBEC3H, SSPN, MOCOS, CDR1, CARNS1, ATP6V0E1, TCEA3, FRMPD1, ERGIC1, TRIM38, OMD, ABHD12B, P3H1, ENO3, SIX5, SLF2, TMEM117, CLPTM1L, PLA2G4E, ELOVL1, XIRP1,
DHX37, MIDEAS, LRRK1, TYW1, ITPA, ACSM3, GLRX2, FGF6, SLCO4C1, SLC25A24, TCF7L2, APOD, HLX, LRCH1, ENPP6, CHRD, MCM4, SULT1A2, CKAP4, WRN, AK1, LARP4, PDHB, CCDC54, CMYA5,
ALLC, MYLK2, AMPD1, NCOA7, EYA2, AGBL1, CHODL, CTDSP2, DCAF6, PRR16, KRT80, CAVIN4, PROK1, MNAT1, SLIT3, SUSD6, BICC1, MEF2A, LRRC74B, NOL6, PENK, HMCN1, SZRD1, SOX30, NCLN,
LPP, GPER1, CKMT2, RPL26, NPTX2, MYMX, DOK2, ECHDC1, RCC1, FGF7, OGFOD3, MT-ATP8, SNX21, AKR7L, RUNX1, ITGA5, RPS5, NR3C2, TESPA1, RRS1, WNT5A, PARVA, GLMN, SLC17A5, MUSK,
GAS5, POLR3C, MVP, KIF24, ACTC1, LYAR, MSC, RNF24, RPL23A, RXRG, TNNT1, SRBD1, MFAP2, COL5A1, ANKRD29, SLC7A2, PALLD, CHSY1, CASP6, KRT85, THBD, METAP2, WDR4, UBA52, SYNGR2,
SIX2, FAM114A2, MYH7, UTP14C, SKI, STX11, CACNG1, HNRNPM, ERBB3, BET1L, TMEM119, KLHL30, OLFML2B, GMPPA, BLCAP, HIF1AN, SMYD1, IARS1, ARHGAP17, CDCA4, TMEM185B, COG2, HSD17B11, RACK1, H4C5,
NOP14, THBS3, CLINT1, JSRP1, KCNQ1OT1, BNC1, IL20RB, MRPL1, SYNJ2BP, A4GALT, SLC49A3, SLC2A12, TNS1, CCDC60, ZCCHC24, TRAK2, PHYHD1, PGA4, HIBADH, ITGB1, H1-4, MANF, ITGA4, TGFBR2, CYB561A3,
OLFML2A, TAMALIN, TMOD4, NAP1L1, CEBPA, SND1, SNTB2, EI24, SNX7, DYSF, TEAD4, TRIM63, KIF16B, ITGB1BP2, RPS2, CAT, VCAN, RPL13A, TPT1P8, CASP9, DUSP13B, WASF2, FKBP7, SMTNL2, LHFPL6,
H4C13, LY86, PARP9, HSPA2, LRRC30, FXYD1, TMEM41A, FGF18, ACOT11, MAGED2, H4C4, FCGR1BP, MT-ND2, MUL1, TNR, NHEJ1, RECQL, COL6A5, AKT1S1, TATDN1, TRGV2, TNFSF4, RANBP10, PSKH1, DPY19L4,
SLC6A19, ADAMTS14, PGM5, SLC25A39, ASB4, WARS1, ELK1, DLX3, JAGN1, CCR3, MMP14, L1TD1, USP41P, CYBRD1, VGLL2, UGT3A2, SLC44A1, KLHL38, TEX10, VASP, NYNRIN, TMEM38A, FGF16, FOXO4, NTAN1,
H4C11, ECEL1, FOSL2, TCF7L1, RPLP1, TLN1, ABL1, SLC35G4, TEX36, GREM2, ARHGAP10, UTS2B, CMTR2, CT45A2, SSR1, SLC16A4, ANXA6, TOR3A, PAPPA2, RPS23, ADRA2B, NR4A2, NFE2L1, CT45A1, SPARC,
MYCBP, CAMP, BEST3, PSEN2, CHRAC1, DECR1, ACTN2, CLOCK, ENG, OLFM2, MB, TEX261, HIPK4, ZBTB2, RPS17, GRAP2, TGFBR3, H1-3, FOXD4L5, LPAR1, CYB5R1, PUM3, AKR1C3, THG1L, BMS1,
CHRND, ZSCAN5A, SH3D19, CTDSPL, TRPA1, BARX1, IGDCC4, MYL4, ECHS1, DDX21, AVPI1, CCNG1, ZNF469, MCU, CH25H, AKR7A2, SDHD, PARP4, ABCF2, DNAJC2, PSMG1, FAM78A, NPC1, POLR1A, CDK5RAP2,
EIF4B, APOBEC3B, PDK4, CHRNB1, PLD3, RPS13, FRZB, CASZ1, BPNT2, RALBP1, RPL27A, SHROOM4, HOXA11, GCSAM, CPT1A, STK32B, RIC1, SLC15A2, SLC2A10, COMP, MAVS, AR, MCM3, PI4KB, PGAM2,
DIPK2A, ENPP1, SGCA, PIK3C2G, TBX15, RPS6, SRP19, MYH13, LRRC17, GJA5, RPS3, CNIH4, SLC30A6, DDX52, THBS1, SIRAL1, PCID2, LGMN, GADL1, MTHFD1, RABGGTB, CUL4A, ITGB3BP, POGLUT2, HOXD13,
SMC6, COL14A1, ALDH1A3, TRNT1, AKR1C2, SERPINF1, GPR174, TBX21, DUSP1, GTF2H1, PRDX6, SLC25A13, OSTC, NEK9, MPV17L2, AKR1C1, GTPBP8, ROR2, PPP1R3A, TXNDC11, CCL11, EVC, MRPS15, PHB2, LRTM1,
EIF3L, PRADC1, TNFAIP6, METTL25, NECAB3, KATNA1, SRSF2, RPS3A, DPH5, TBK1, TRIB3, RYK, AKT2, LTV1, AKR7A3, FRMD6, IGF2R, ASB18, MYO1C, ECPAS, PRND, ABCA6, RASSF3, CNTLN, SRP68,
TIMM22, PLA2G4A, ADAMTS17, SRPK3, LSP1, KLHL21, DIAPH1, MEF2D, UGP2, PRMT6, SELENBP1, LATS2, TNIP2, NACA, PTGES3L, SLC35G6, CCL13, EYA1, PRKAG3, METAP1D, FCGR1A, PIGN, FLVCR2, APOBEC3D, MED20,
RPS20, PRRX1, VCF1, TMEM38B, SPG21, MRAP2, ATP8B5P, TIMM23, FKBP10, AFAP1L1, FBXL22, CSTF1, LRRN4CL, RPL7A, EIF2S2, EIF3A, MSX1, ADGRA2, TREX2, GBP5, ASB5, NPM1, RPLP0P6, P4HA2, CCDC3,
PCOLCE, COL5A2, CAVIN1, DUBR, ADSL, LTBP1, BIN1, RPS7, MYADM, MTHFD1L, NCOA1, PCMTD1, ACO1, ACTA1, COL4A2, PLPP3, ARPP21, MCC, CXCL5, TXLNB, PMAIP1, DGAT2L6, H4C15, BARX2, NEU4,
ATP2A1, MMP21, CT45A8, LHX8, MPG, H4C1, TLCD1, MFAP4, TRPC6, GPR142, POU5F1, CASP7, RPS16, TVP23C, PPFIBP1, TRPM7, APLNR, ABCA8, HDLBP, ASB12, XBP1, HAPLN3, FN1, PMP22, DDR2,
PDE3A, HSPB3, YARS2, RPL30, ZSCAN5B, ISY1, OXTR, CD164, EGR3, TPM2, EEF1D, CCDC8, CLIC4, CD109, TPT1, SGMS1-AS1, RPL3, LHFPL2, TRPS1, ADPGK, CFAP126, EEF1A1P5, BBS12, BNIP2, EDA,
EDNRA, YAP1, GNS, EXOC3L4, ELF1, WNT6, ZNF561, EMP2, RSL1D1, RNH1, KLHL31, AKR1C4, SYNC, GJD2, LDLRAP1, MYF5, LRRFIP1, SNTB1, TEAD2, SSR2, SYNE3, COLGALT1, FZD4, CCDC86, HEY2,
CCDC141, PAPSS1, FLRT2, ISY1-RAB43, CC2D2B, MCEMP1, MYL12B, FATE1, CRLF1, MOB1A, TRDN, ITGB3, LUM, SUFU, IL31RA, DHX29, GUCD1, PKHD1, SEPTIN10, IPO8, ARHGAP31, ANXA11, JMJD4, FBXO40, ELN,
CT45A7, MRLN, PMEPA1, RARS1, ENPP2, LAPTM4A, SLC31A2, MREG, UBL7, ITGA8, KCNIP3, RPL17, FOXD4L3, NAALADL2, USP18, MAT2A, ISCU, NMRK2, SRGN, CELA2B, JPH2, TPRG1, GXYLT2, PADI2, RRAS,
DSE, TBX1, COL3A1, ANTXR1, TAS1R1, FBXW4, PEDS1, AHNAK, EEF1G, ARAF, CRTAP, EMILIN3, POLR1F, GGT5, MRPL37, SERTAD1, ASAP3, FABP3, METTL1, RPS18, B4GALT1, CACNA2D4, KANK4, UTP11, GANAB,
MIR22HG, LYG2, PLAC9, KCNU1, GDE1, XCR1, ASB11, EPB41L2, SHD, EFR3A, SYPL2, SEC23A, TBC1D2B, RPL26L1, AXL, SCLY, EDN3, PGA5, GAR1, STAT3, KIAA0825, CRNKL1, NOD2, YBX3, BNC2,
MYPN, ARHGEF40, AP5S1, FBP2, TRGV5, RNF125, CAPN6, SLC14A1, SLC6A13, MAP2K3, P4HB, TXNDC5, JDP2, ZNF841, NUP98, CASQ2, PRIMPOL, SNAP23, UCHL3, MYH1, RELL1, TSLP, ZMPSTE24, CCNG2, TPCN2,
CXCL11, FLII, ALDH1B1, CREB3L2, TRPC5OS, ZDHHC5, CT45A6, ADGRE2, LRRC2, MME, HSD11B1, IPO5, FAM114A1, TM6SF1, ILRUN, WIPI1, CX3CR1, FNDC5, TMEM243, PRDM9, CTSS, USO1, XRRA1, EIF2A, SNAI1,
TLCD4, ATF7, ATG9A, RTRAF, HDGF, ADAMTS9, COL26A1, FBL, IP6K3, TNFSF13B, COL16A1, ADH1C, CT45A3, ADAMTS5, GSDMC, IRX6, COL1A2, CAPNS1, CARMN, FSTL1, DAP3, ADAM19, CAND2, NIP7, MYBPHL,
DKK2, ZNF280B, NNMT, SMPDL3A, RGR, EEF1B2, FAM20A, CLEC1A, TBX18, HOXA13, SLC38A12, BTBD19, ZNF836, HSPD1, C1S, ARL1, FAM234A, SIX4, GORAB, SHQ1, IL21R, FOXD4L6, ESRRA, COMMD3-BMI1, TGFB3,
TFB2M, SERPINH1, PIGP, MTAP, GYS1, PXDN, ZNF266, HRC, TEFM, PEDS1-UBE2V1, OLFML3, RPL8, RNF121, AHR, SHKBP1, NRK, RPS12, KCNK15, RPS27A, GPR141, SDHB, TEAD3, OGFOD1, DHRS7C, PPRC1,
MT-CYB, IL4R, CYP2J2, SMPX, PIGW, EIF3E, SULT1A1, MYO10, ZSCAN5DP, TAF1D, RAG1, DESI2, UGGT2, HADHA, PECAM1, HSPB2, MTHFD2, NME2P1, MYLK4, EPHB4, GALNS, ACTN3, LIPA, CXCR6, PRRC1,
IFNGR1, ALDH1A2, NTNG1, RGS5, EDAR, GPATCH4, HDAC4, DSCC1, DYM, ARSB, KLF2, TMEM204, DNMBP, HOXA11-AS, TMEM39A, EOGT, SHC1, MYOZ1, LRRN1, CALCOCO2, ANGEL1, DDX46, POPDC1, SLC40A1, H4C8,
CHPF2, TIMM23B, STOML3, RTKN2, PABPC4, BTC, MBTPS1, MMP19, ADGRF5, IMPDH2, KDELR1, CCDC102A, AMDHD2, CKM, PSMB5, PIGT, RBM24, SUMF2, PCDH18, B3GNT5, GCLM, RPPH1, PLEKHO2, NFATC3, INKA2,
TOR1AIP1, NPM3, MMP2, KIF26B, TWF2, DNASE1L1, CEACAM21, PCDHGA3, SNX33, NEURL2, E2F8, KIF1C, BCL2L12, HERPUD1, DYRK1B, AVEN, BABAM2, TSPAN9, CASS4, RBMS3, MAGT1, IL17B, SLC22A2, GLI1, SLC16A9,
CAPZA1, P3H2, FKBP1A, PDE7B, BDKRB2, IL15, S1PR3, MEOX2, DAB2, NRAP, NFATC1, TSLIG3A, ROS1, BMPR1A, NRIP2, SYNPO2L, LMAN2, DAPP1, S1PR2, KLHL13, APOBEC3G, ICOSLG, PTHLH, RPSA, GPN3,
KCNQ1, ATF1, PYGM, ADPRHL1, TACC2, HSPB7, NCBP1, MRPL15, RPS10, SNHG5, CXCL6, ZNF562, GGCX, PLEKHS1, TMEM233, COL6A2, ABCF2-H2BK1, GPD1L, CD160, SEPTIN9, RHOA, TTC27, AADACL4, SRF, IL6R,
SSC5D, SERTAD3, MAPK14, ELK4, SPART, ANO6, MYRFL, SELL, UGT3A1, MYL12A, CACNA1S, TRIM62, STAC3, RECK, H4C14, NAA50, ERBB2, MT-CO2, CHMP3, ETF1, MYO18B, SLF1, TNNC1, HEMK2, AGTR2,
NPHP3, GAS1, GTPBP4, FOXD4L4, RNASE4, CT45A5, MYOD1, FBXO9, TRPV4, TSKU, QPRT, KRT83, CPZ, PRLHR, PALMD, HSPG2, TMEM109, SLC44A2, CDC27, RPN1, RARA, HPD, ALG12, CCL8, LGALS1,
RPL6, SPTB, HSD17B10, CYP1B1, ATP11B, LMAN2L, GPR4, TMEM86A, C1QTNF6, APOBEC3F, PFKM, LRRC37A3, SLC25A3, PAFAH2, ATF5, TBCEL, TNNI1, ZW10, FGL2, MYOG, MYOM1, SLC35A4, ECI1, MT-CO3, RPL28,
MEF2C, SETD7, AJUBA, USP25, NOTUM, POU5F1B, TM9SF1, CELA2A, HOMER3, CA3, ARHGAP42, PABPC3, FNDC1, ZRANB3, SLC6A2, SKP2, PDGFRB, STT3A, AP3B1, FLACC1, MCOLN3, SNX9, FKBP1C, CIDEA, HEATR1,
TSNAX, EHBP1L1, FKBP14, MROH9, MAP3K20, CHMP1B, KIAA1210, ITPRIPL2, ARHGAP6, CCN5, TFG, RPLP2, SNHG16, ETS1, PGD, PNO1, PTGER4, LGR5, YME1L1, TRABD2B, PABPC1, SLC36A1, LRRC37A, MRPL45, MYOZ2,
RPL4, EVX2, NEB, BLMH, CD248, RPL13, RPS8, KRCC1, KCTD12, MILR1, GRWD1, PSME1, LITAF, CLCN5, PACSIN3, ACSF2, OGDH, CBFB, DMPK, HTR1A, APEX2, SPAG6, KLHL33, IGLC6, DDX28,
NPY6RP, VDR, ANKRD2, NFKB1, CHRNA1, EEF1A1, MYOF, PRKG1, TSLIG1, CREB3L1, WNT5B, THOC5, FBXO10, TYW1B, FNDC3B, MRPS10, ZNF106, DDX50, FMNL1, CCER2, TCF12, PPP1R27, PXN, ADGRE5, BAIAP2L1,
ITGB6, FENDRR, PRR33, COL24A1, LAMB2, RBCK1, HHATL, HIPK3, H4C6, CPSF3, CDH15, CDKN1C, FBN1, HCCS, MYH3, BPIFB4, IFRD2, KCNS3, MYOM3, CREG1, TRAPPC3L, TMEM161A, BMX, TWIST2, RCN1,
CDH11, LRRC14B, SURF4, RWDD4, PCDHB1, GJD4, DDX10, MBNL2, SMO, SYTL3, MYBPC2, H4C2, MOBP, IGLC3, SYNJ2, POGLUT3, INHBE, CALCRL, SFT2D2, RPL22, TPPP3, LAMB1, SDCBP, FBLIM1, CCDC97,
ANPEP, TCTA, CABLES1, COL6A1, TRGV1, RYR2, ARHGAP28, VAMP7, CAP2, GON7, QARS1, ADH1A, TACC1, ADAMTS12, TCF4, PCSK1, DPYD, CCND3, NME1-NME2, RNF224, ARHGAP29, NXPE4, SCPEP1, FST, MKNK2,
FGF4, SMC5, SLC4A2, STK38L, AOPEP, NME2, PPP1CA, RPS15A, XPNPEP2, NDUFB5, MAN2A1, NMNAT1, HBP1, AKR1B1, DNAJC13, CRABP2, SMOC2, NUMBL, SRL, POLA2, ITIH5, SLC46A3, GRPEL1, ZNF394, PRDM7,
SLC35G5, RPL39, MYOM2, MYF6, SEC11A, TMEM223, CERCAM, ZNF703, SLC51B, UBE3C, CASP1, FOXD4, TXNRD3, DNAJC30, SAMD11, ZNF880, TPM1, MARVELD1, RPL18A, RPL5, IL20RA, SULT1A4, VASN, TUBB6, POPDC3,
OSR2, TVP23B, EEF2, TMEM184B, PSMD5, ZDHHC16, PTGS2, PPP4R2, NEK7, NOP16, UBAC2, SLC6A3, ANGPTL2, ITPR1, GPNMB, MSRB1, SEC24D, RIOX2, MOCS1, STYXL2, EHMT1, KANK2, RPS25, MEST, ZDHHC7,
ZNF267, PPM1F, PLXDC2, PLEC, FBLN2, CDK4, NXF3, CCT3, NACC2, RERG, BMI1, CALU, ANTXR2, DPM1, HAS2, TEKT5, FBLN1, RPSA2, EMILIN2, POLR2L, H1-9P, FSHR, PLD1, ALX4, CTSK,
CAV3, FYB1, INPP4B, TRGV3, CUZD1, MRRF, TVP23C-CDRT4, JPH1, CMTM7, TASOR2, FGFR1, LIMA1, LRRC39, MAN2B1, SLC35G3, MALAT1, GLIS1, DES, MGP, EHD4, DCN, RPL32, RFLNB, KLHL41, DTX3L,
SLFN5, ARMCX6, BPI, FAM174B, TNNT2, KDELR2, TRIM55, HOXB13, CBLN4, RHOG, RNF149, RPL7, PARM1, PLEKHG3, SNAI2, CT45A9, SPPL2A, UHMK1, PTGS1, TMEM35B, LMOD2, ABRA, RPL10A, SERTM1, ICMT,
VCL, PLCD4, MAP1A, XIRP2, THY1, MED12, TSHZ3, FAM174A, COL15A1, CBLN3, DOCK11, UTS2R, GLRX5, SLC25A5, DOCK1, EIF3K, FRRS1, CHRNG, RPL12, LRRC37B, SLC20A2, SLC45A4, SAMHD1, H4C12, STRN3,
PSMC3, ABRAXAS1, MFSD12, WARS2, RWDD2B, UTP14A, TMED2, MMACHC, G3BP1, TRGV4, M6PR, PPIF, OXA1L, PRKACA, SRSF6, RPS21, NFATC4, BPHL, TCHH, EPHB3, RANBP2, DOK7, LOXL1, TRAM1, FITM1,
HSPA12B, ADPRM, CRISPLD2, POLR3B, TXNDC9, WNT2, BCL3, PITX3, RGS2, AFAP1L2, STARD13, IL11RA, CFH, CD63, MAMSTR, UTP20, TPP2, H2BC13, BMP1, RN7SK, WDR43, SIX1, EGR1, COL25A1, INTS10,
TEK, BMP3, RPLP0, IL2RG, RDH5, H6PD, EMP1, CCDC69, NOB1, CHMP1B2P, FRMD3, SPTLC1, TCF3, MICU2, ADH1B, B3GALNT2, SULT1A3, SHMT2, FGFBP1, RPL27, INPPL1, ADCY9, RPS27, SERTAD2, TUBA4A,
F2RL2, VGLL3, SERF2, ERMAP, MBNL1, PYCR1, BTF3, ATP5PB, PPARA, RABL6, PDGFD, H4C16, CNOT11, TMEM214, KLF4, DLC1, ISLR, PCYT1A, PFN1, ID3, IGLC2, CD34, IPO4, TRIM54, LRRC37A2,
ADCY3, FARP2, TWSG1, LEPROT, JAM3, REST, S100A4
